# CPC020 MCF7 24H-BRD-K06750613-10.0

Organism: Homo sapiens
Source: Enrichr library LINCS L1000 Chem Pert
Set type: genes differentially expressed after treatment with a drug or compound
Resource: https://clue.io/

Up-regulated or higher (34):
- RASGRP2 (RAS guanyl releasing protein 2)
- ULK2 (unc-51 like autophagy activating kinase 2)
- OPCML (opioid binding protein/cell adhesion molecule like)
- DTL (denticleless E3 ubiquitin protein ligase adapter)
- GGCX (gamma-glutamyl carboxylase)
- MATCAP2 (microtubule associated tyrosine carboxypeptidase 2)
- CDC14A (cell division cycle 14A)
- PTK2B (protein tyrosine kinase 2 beta)
- PRR14 (proline rich 14)
- ALG12 (ALG12 alpha-1,6-mannosyltransferase)
- ABI2 (abl interactor 2)
- CLEC16A (C-type lectin domain containing 16A)
- AASS (aminoadipate-semialdehyde synthase)
- ADCYAP1 (adenylate cyclase activating polypeptide 1)
- APOA1 (apolipoprotein A1)
- DNAJC6 (DnaJ heat shock protein family (Hsp40) member C6)
- L1CAM (L1 cell adhesion molecule)
- ATP6V0E1 (ATPase H+ transporting V0 subunit e1)
- ABR (ABR activator of RhoGEF and GTPase)
- JPT2 (Jupiter microtubule associated homolog 2)
- ARHGAP32 (Rho GTPase activating protein 32)
- IL22RA1 (interleukin 22 receptor subunit alpha 1)
- HTR3A (5-hydroxytryptamine receptor 3A)
- ADAM28 (ADAM metallopeptidase domain 28)
- DPM3 (dolichyl-phosphate mannosyltransferase subunit 3, regulatory)
- CCNA2 (cyclin A2)
- AK4 (adenylate kinase 4)
- CCR9 (C-C motif chemokine receptor 9)
- PPFIBP2 (PPFIB scaffold protein 2)
- EYA2 (EYA transcriptional coactivator and phosphatase 2)
- CYP2E1 (cytochrome P450 family 2 subfamily E member 1)
- KIAA0894
- ADA (adenosine deaminase)
- CLIP1 (CAP-Gly domain containing linker protein 1)

Down-regulated or lower (46):
ABHD4, ALDH9A1, ALDOA, AMPH, ANKRA2, ARHGAP28, ASF1A, ASPH, ATP11A, ATP12A, BATF, BDH2, CA12, CADM4, CCL8, CD320, CD84, CDK16, CEP97, CIAPIN1, CIZ1, CLEC1B, CLTA, CR2, DLK2,
DNAH17, DNAJC9, ESRRA, ETS2, FIRRM, FKBP4, FZD7, GFI1B, GNB5, GNPAT, HLA-DRA, HLTF, HNF4A, HOOK1, KEAP1, NQO2, NUSAP1, OXCT1, PKLR, STAT5B, TIMM17B
